Set: Incorporation Acquisition Traits Colonization GSE119030 1
Species: Homo sapiens
Database: Enrichr library RNAseq Automatic GEO Signatures Human
Study: GSE119030
Set type: genes differentially expressed between conditions of a GEO RNA-seq study

Up-regulated or higher (250):
ENC1, INSIG1, GFPT2, TRIM37, ATP8A1, SECISBP2L, SOX9, MGLL, CTNNBIP1, GPCPD1, SERINC1, PHLDA1, UAP1, CORO2A, ERCC1, MALL, ARHGEF2, AGTPBP1, CREBRF, MSMO1, PARP12, NT5E, DOCK11, NPC1, ATP8A2,
IL6ST, GSN, ABLIM3, ADAM19, TMEM245, DHRS2, STX3, TGFBI, NCEH1, RIMS3, ATP8B2, FGFBP1, CTSB, MT1L, IL31RA, SPRY4, CDCP1, PTHLH, SPARC, S100A13, WWTR1, TNFSF15, SLC35F5, ACBD3, RNASE7,
TRPV3, HBEGF, STC1, HTRA1, LAMB3, EPHB2, COQ10B, TNFRSF21, CAPN2, PMAIP1, SMAD3, AXL, ARFGAP3, DUSP22, QSOX1, PLEK2, KDELR3, L1CAM, TUBB3, KIF3C, RAB22A, FHOD3, DUSP6, P4HA2, RAB21,
MMD, SH3BGRL3, SEC14L2, CCNG2, INHBA, NOX5, SLC9D1, CEMIP, DEPP1, ANO6, HMGA2, CCNYL1, S100A11, TNFRSF10D, FAM110C, LTBP2, FERMT2, CA12, SMURF2, CSRNP1, NANOS1, RPS6KC1, CYLD, ARL14, RAB8B,
KLF6, GJB2, TIMP1, LYPD3, LAMA3, UBASH3B, CD9, ITGA5, DAAM1, TMCC3, PPFIBP1, SACK1A, TGFBR2, MCAM, ANTXR2, VPS33A, EHBP1L1, ARF4, XDH, ULBP2, TNNT1, ZNF185, KCTD11, EDEM1, KAT2B,
LOXL2, TSPAN5, IL13RA1, FUCA1, FAM20C, GBP3, KIAA0232, PLAU, CNN3, S100A4, CDYL2, ITGB1, CLIC4, DCBLD2, RALGPS2, APLP2, CAMK2N1, PLOD2, WNT9A, SH3KBP1, SECISBP2, NRCAM, SERPINA1, IGF2BP2, AKAP12,
SLC37A2, PRNP, TUBA1A, SH2D2A, GNS, MYH15, ASAP3, RASA1, SCEL, CLIP2, F3, IDS, IRAK2, DUSP5, FHL1, H2AC6, IER3, ITGA3, GRAMD1B, MCF2L2, CCBE1, GDI1, ITGB2, PANX1, S100A9,
NRP1, SOAT1, MAP4K4, VEGFC, GFPT1, SERPINE2, SFXN3, STX1A, CLIP4, ARL4C, CD59, SUCO, ITGB6, BHLHE40, ITGA2, UBE2Q2, PTK2B, ATP2B4, MALT1, TMC7, MLPH, SPPL2A, AFAP1L2, DOCK4, LPIN2,
DAPP1, PGM2L1, RIT1, VSIR, BNIP3L, SERPINA3, COL16A1, TSC22D1, LIPG, KRT80, PKIB, SLC16A2, UGCG, NET1, ADTRP, ABTB3, S100A3, SYT12, PPP1R15B, ANPEP, ANGPTL4, MPZL3, LMBRD1, SDCBP2, NDRG1,
CHST15, ST3GAL5, LAMC2, SEC24C, AQP3, PTAFR, TENT4B, EGR1, SYNPO, ICAM1, ANXA5, TMEM87B, CD44, COL6A3, HSPA13, IL1B, INSC, PCDHAC1, PCDH1, DSC2, SERPINE1, FHL2, TRAK2, SEMA7A, USP32

Down-regulated or lower (250):
HAUS4, PNO1, CDC45, JPT2, SERPINB13, SKI, NUP85, EIF4EBP2, GINS4, TFCP2L1, FUBP1, C1orf21, JPH1, ALG3, FARP2, FEN1, ZMYND11, ACTR3B, RP5-862P8.2, ORC1, OSBPL5, SLC16A14, MDH2, SYBU, EPS15,
TXNDC12, SGTA, GRAMD2A, TMEM237, SCNN1G, CDC20, FOXRED2, RNF114, GASK1B, DCN, ESPL1, MCM3, BIRC5, THAP4, KAT14, EXO1, GLUD1, EHF, GM2A, ACSF2, CHAF1A, PSTPIP2, CXCL1, SVEP1, DUSP16,
NOP14, ELOF1, FAM171A1, ATP5MJ, DYNLL2, EPB41L4A, DAZAP2, LAS1L, NLRX1, TRIP13, OGFRL1, EPGN, GJA5, ITGA1, ALKBH2, CCNG1, THAP12, CYP1B1, NCAPD2, PPP2R1B, AMD1, DPYSL3, LIMCH1, TYMS, HAUS1,
METTL9, COPS7A, FSTL1, NASP, TCOF1, CDCA7, KREMEN1, BCAT2, SLC3A2, CDCA5, ARHGDIA, DCLRE1B, ZBTB38, MYC, PCBD1, TSC22D3, SRSF4, CYP2U1, TTF2, SRSF8, M6PR, SMG7, SRPRA, SNX5, DHFR,
NDUFS2, CCDC92, MOB3B, TP53I3, FTL, TRIM29, HIRA, RAB8A, RRP1, RFC4, PRPSAP2, ZBED3, ABCB8, NACC2, HNRNPDL, CHAF1B, PARN, UBAC1, ZNF395, CPSF7, SELENON, TUBB, GTF3A, PRR11, YTHDF1,
AK3, TUBA1C, SULT1E1, GNPDA1, RBMX, SGK1, RPS7, MAP3K4, ANTXR1, KRT5, RPE, VAMP7, PNPO, COL8A1, MCM2, CAPZB, NUDT21, CKMT1B, LAMP1, PITPNA, BRCA1, CCNK, TPCN1, NKX1-2, MAPK4,
ACOT13, MCM7, MRM3, TEAD1, CCNB1IP1, SURF4, TLCD3A, PPP2CA, SLC1A3, FOXO1, DIAPH3, RERG, DNAJC8, CCNB2, PRR15L, SLC27A2, WBP1L, WDR5, PIR, CS, GINS1, IFI44L, ABL1, IMPDH2, EIF4H,
DSEL, KRT17, CYB5A, DRAM1, ALDH3A1, PABPC4, TIMM21, TAGLN, COQ8A, HNRNPR, PLA2G4A, PPTC7, CBX1, ZBED4, SLC7A5, ANKRD2, SLC2A3P1, DDX46, MYBL2, FKBP7, HK1, PGAP2, CFH, ARV1, SLC39A8,
ST13, MCM5, DDX39A, AGPAT5, AP1M1, SMARCE1, TP53, AHCY, MAP3K3, INCENP, GMNN, NAT10, DARS2, GLRX5, DTL, NCAPD3, ILF3, ADGRL2, SIMC1, ENTR1, PLK1, MYL9, BLM, PID1, TACC2,
CTDSPL, ERVMER34-1, MCM10, INPP5D, RAD54L, PABIR2, PRKAG2, DLG5, DNAAF5, CPSF6, RRP1B, HNRNPA1, DHTKD1, OSMR, RCC1, USP40, DDOST, DDIAS, PLSCR4, WDHD1, CCDC117, FRAT2, MRPS2, TOP1MT, SART3
